Set: PINK1
Species: Homo sapiens
Database: Harmonizome dataset LINCS L1000 CMAP CRISPR Knockout Consensus Signatures
Description: PTEN induced putative kinase 1. This gene encodes a serine/threonine protein kinase that localizes to mitochondria. It is thought to protect cells from stress-induced mitochondrial dysfunction. Mutations in this gene cause one form of autosomal recessive early-onset Parkinson disease. [provided by RefSeq, Jul 2008] (NCBI Entrez Gene Database, 65018)
Link: https://ncbi.nlm.nih.gov/gene/65018
Set type: gene perturbation
Association: gene-gene associations by differential expression of gene A following perturbation of gene B
Measurement: gene expression by L1000 assay

Increased expression (248):
PCNA MAGEA3 SLC38A1 CA2 GOLM1 CLC WSB1 PHACTR2 NUSAP1 PCLAF ASS1 CKS2 HACD3 FGFR2 DEFA4 DNAJA3 CCL20 PLIN2 TYMS PLBD1 PDE8A QPCT S100P SLC38A2 TMEM176B
CHN1 SOCS1 ENTPD1 CD40 ALOX5 HHEX WT1 LSM5 FKBP4 GOLGA8A DUT SLC25A13 SPINK1 PFDN4 DCPH1 TNFSF13B MAGEA12 ASNS PLA2G4A ST18 MNDA ANKRD10 FGFR3 ARG1 HBD
ARNT2 DHRS2 SULT1C2 CAB39 TMEM106B PTER HMG20B CHGB COX7B DCLK1 RNF6 MMP2 SLC25A46 SSX1 SLC7A8 LUM CEACAM8 ABHD3 GCH1 ENPP2 MAGEA4 TSPO ZWINT SNX13 CPE
ZNF267 TBC1D9 CCL19 NIT1 ABAT NELL2 XIC TMEM176A CXCL13 PERP ADAMDEC1 CXCL11 SAMSN1 HTATIP2 HMGCS2 FAM13B HK2 PRG2 RNF138 EGFL6 TPD52L1 SPTAN1 SMC2 GPNMB HEPH
MS4A3 HAUS3 ANKRD12 CREB1 TNFAIP8 SRPK2 ANXA4 TMEM45A TXNDC9 ZNF43 PPFIA1 MINK1 GALNT3 NFE2 AIM2 ABCC4 AZF1 OLFM4 RNF128 PLXNC1 TPTE ADAM9 SLC3A1 GATA2 TPSAB1
DPP8 RAB33A ELF4 PDCD10 TMEM70 CAPZA2 OLFM1 CPS1 CUX1 LRP12 MBTPS1 RPS27L PSMD14 MCM7 CYFIP2 HIC2 MAPK6 BIRC3 STAM PIAS1 DNM1L TDO2 AUH SLBP AVL9
EDRF1 SNAP23 CHN2 XK PLOD2 MID1IP1 PRDX2 PCP4 DOCK9 TENM1 PRPF40A UPF3A ELANE MOB4 COMT NPL MYO1D RRM2 COXFA4 GREM1 BRD4 MGAM PSMA2 TMT1A POGLUT2
CXCL10 MICU2 ATP6V0B H2AX GABRE CTSA CD46 MAN2A1 GATM GNG11 GINS1 PHTF2 DSE RPS6KA5 LRP8 COL15A1 ISYNA1 FUT8 ZNF91 SLC30A1 SCARB2 GINS2 ZFPM2 MGRN1 SLC1A3
BID TENT4A TMEM165 INTS6 GGH TM9SF2 MAML1 IL32 ZCCHC14 PDE1A TBL2 CENPU UCP2 SNAI2 BASP1 CPOX DENND1B SGK1 SHTN1 SLC19A2 GALNT12 SENP6 PRPF3 SOHLH2 IFI30
ANKRD27 MCUR1 WIPF1 ERI2 PTGER3 SLC43A3 LGALS2 COQ10B MPO AGPAT5 TASOR2 GPR37 MTUS1 KIF2A SLC25A24 GAREM1 ITGAM NCOA3 TMEM97 ZNF281 CCNC RFX5 E2F8

Decreased expression (250):
BAMBI, CCN2, SERPINB6, ID3, SERPINB9, PRKCA, RGS4, RCAN1, KRT7, MXRA7, PODXL, MIA, GABRP, PHLDA1, THBS1, ERAP2, ADAMTS1, GPX3, IGFBP6, HEY1, ID1, RAI14, FMO2, PPP1R3C, TNNC1,
EYA2, ZW10, DEPP1, PLAT, CD59, ANXA2P2, TIMP3, FABP7, S100A10, TM4SF1, TUBA1A, RARRES1, ACLY, NNMT, SPARC, SFRP1, ALDH1A3, UBE2G2, MAP4K4, FN1, MMP10, TPM2, ASRGL1, KAT6A, RGS2,
SRPX2, NDRG4, SIRT3, DKK1, SRC, ECI2, COG7, CNN3, HCLS1, SERPINB1, ALCAM, EFEMP1, GPX1, TMEM100, P3H2, ACTA2, CRIP1, SYNM, VLDLR, LTBP2, AXL, ABLIM1, SH3TC1, CYB561, PALLD,
HOXA5, ID4, RXYLT1, RAB4A, RPP40, FGFBP1, WWTR1, NEDD9, SCRG1, KRT81, BAALC, EPHB3, PSMB8, BHLHE41, FSTL1, EIF5A, EREG, ECM1, SLC47A1, GMDS, DCHS1, DNAJC7, ZFP36L2, SDC1, NETO2,
MALL, ISG20, SRPX, LMCD1, SMAD3, HTRA1, MAP2K6, CTSB, FABP4, E2F2, SPRY4, LAPTM5, RPS6KA1, CRYAB, ABHD2, JUN, SMAGP, U2AF1, A2M, TMEM131L, ALDH9A1, SERPINA3, TARBP1, PRKAG2, CCNA2,
SNCA, RUNX1, DUSP4, FAM171A1, PLEKHB1, CHRDL1, THBS4, TAGLN2, PAPSS2, SPRED2, PARP1, TP53I3, ZNF451, DLST, LAMB1, BPHL, RGCC, SMYD3, ACAA1, ALDH5A1, PECR, ARHGEF10, THBD, FBN2, CASP2,
LOXL2, TRIB2, FXYD6, SIX1, SEC14L2, PLIN3, RRAS, KLF6, COPS7A, SH3BGR, SPOCK1, PSAP, NEBL, MSLN, ELF3, TNFSF10, TRIP10, RAB25, TIMP4, RHCG, SEL1L3, SCGB1A1, ATP2A2, ARID4A, C1QTNF3,
APH1A, MGP, MAPK1IP1L, IFITM2, ATP6V0E2, PLK2, EPS8L2, PIM1, PSMB9, RPA2, YLPM1, GYPC, PCTP, COL4A1, FOSL1, TBC1D8, SIK1, GJA1, MSX1, GSTA4, FSCN1, SGPL1, CX3CL1, NPC2, CAST,
MNAT1, PELI1, DLK1, PXDN, ENO2, PRMT1, AMIGO2, NME1, CYB5A, CORO1A, SFTPD, GPD1L, CAPNS1, ELK3, ACTG2, INHBA, DDX42, COL1A1, PAMR1, PI3, COMP, NR1H2, TFPI2, GALNT14, XYLT1,
KRAS, FGFR4, SLC4A4, XPO7, ACP6, SSR3, TCTN2, RASSF1, STT3A, LCP1, RAB5C, COCH, RFNG, SYNE3, GSDME, H3-3B, ASCL1, BAX, PDIA6, UBE2L6, OXTR, NUTF2, ARPC1B, BLMH, NIP7
